Organism: Mus musculus
Source: Enrichr library Gene Perturbations from GEO
Set type: genes differentially expressed after knockdown, knockout, mutation or overexpression of the named gene
Resource: http://www.ncbi.nlm.nih.gov/geo/

Up-regulated or higher (303):
Dapp1, Arl4c, Pcna, Dynlt1a, Adrb2, Tmem181b-ps, Cacybp, Rplp0, Tgoln2, Rps10, Gm3579, Ccnl1, Rps5, Klf6, Ppp1r11, Slfn4, Ddx39a, Ctla2a, Noazfp, Ifi27, Odc1, Cox6a1, Gm10335, Tapbp, Exosc7,
H2-Q6, Insig1, Serp1, Calr, Rpl11, Carm1, Nfkbiz, Ahsp, Fpr2, Chaserr, Clk1, Hbb-b1, S100a9, Gm3150, Cd69, Ldlr, Srp9, Ngp, Ier5, Hnrnpu, Prpsap1, Ca1, Nudc, Dnajb11, LOC100048552,
Otud1, Slc35e3, Dusp1, A430105D02Rik, Zfp622, Itgb2, Gdpd3, Fcnb, Sap130, Mcl1, Rpl7, Dnaja1, Egr1, Jun, Rpl23a, Ubl5, 3930401B19Rik, Mrpl18, Wfdc21, BC094435, Maff, Fos, F630007L15Rik, Hsph1, Rrm1,
Rabggtb, Neat1, C76628, Hspa5, Sap30, Dgkz, S100a11, Ca2, Zfand5, LOC100504128, Anapc13, Mid1, Rpl36, Rsl1d1, Larp1, Malat1, Gvin1, Gm2710, Fam114a2, Vcp, Ubb-ps, Ifrd1, Raly, Xlr4b, B2m,
Cd177, Creld2, Igh-VJ558, Cd52, Hmga1b, Fam50a, Asah1, Frat2, Gabarap, Hmgcs1, E4f1, Vim, Psme1, Prpf38b, Rps13, Ddit4, Isca2, Stt3a, GM19831, Hmgb1l, Ppp1r15a, Gm9790, Edf1, Hmgb2, Rpl31,
Fto, Tgtp1, Coro2a, Ccl3, Calm1, Lamp1, Igkv8-30, Tra2a, Eif5, LOC100505062, Ftl1, Igkv6-23, Hsp90b1, Selenok, Proscos, Lsm14b, Gm4354, Cd74, Nfya, Ndufv3, 2410006H16Rik, Nup85, Dnajb1, Aqp1, H2-Q8,
Nifk, Dvl1, Bccip, Srsf5, Tyw5, Hnrnph2, Hexa, Naca, Ptma, Hsp90ab1, Gm20199, St13, Rps27rt, Manf, Lrwd1, 5330406M23Rik, Noc2l, Srrm2, Arrb2, Rhob, Cyb5r3, Rps24, Tra2b, Cxcl2, Gnai2,
Lyz1, Rbm8a, 2900097C17RIK, Vpreb1a, Cct6a, Prdx2, Asns, Serf2, Nfkbia, Smim1, Tmem87a, Rplp2, Ctnnbl1, Rgs2, Gm6788, Rplp1, Arl3, Hsp90aa1, Trir, Cct5, Selenos, Sprtn, Rrs1, Tmsb4x, Tnfaip3,
Alad, Ptms, Ubc, E430024C06RIK, LOC100505278, Sfpq, Cd300lf, H2-T22, Tfdp1, Eif3f, Zbtb40, Map1lc3b, Tmem181a, Ing2, Dhcr7, Timm17a, Arln, Alyref2, Actb, Chil3, Rpl24, Pdia3, Erdr1x, Tspan33, Gnl2,
Gmnn, Jund, Cfdp1, Hspa8, Gm10269, Tma7, Fosb, Dnpep, Rnf19b, Tecr, AU022537, Rpl13, Trim25, Dut, Camp, Hba-a2, Srsf7, GM20249, A130040M12Rik, Sfr1, Tubb2a, Phax, Rpl19, Psmb4, Ik,
Gm13363, Tipin, Hmgb1, Stxbp2, Ier3, Paf1, Prdx6, Fstl3, Gatad2a, Zfp36, Lcn2, Btg1, Phykpl, Depdc1b, Dnajb9, Rgs1, Rab10, Ermap, Nr4a1, H2-Q7, Pabpc1, 2610034E01Rik, Oser1, Ciao2a, S100a8,
Glrx5, Hnrnpf, Eif1, Pttg1, Ppib, Lilrb4a, Rnf113a2, Ehd1, Hspa1b, Hmbs, Mir1931, Pim3, Tgoln1, Nolc1, Hspa1a, Rpl32, Gpx1, Ebag9, Arpc3, Rpl37rt, C3, Ddx5, Hdac1, Lyz2, Hnrnpab,
Ltf, Eif3k, Rbm39

Down-regulated or lower (297):
Eif3i, Rps6-ps4, Snrpd2, Rpl3, Ndufb7, Syce2, Rnf130, Zcchc9, Rps21, Rps29, Gltp, Rps8, Dctpp1, Tomm6, Ppia, 4930515G01Rik, Dock11, Hp1bp3, Ndufb3, Msi2, Ubl7, Ttc13, Noc4l, Gm12508, Rcc2,
Bola2, F2r, Ndufc2, Mfng, Ifitm3, Atp5f1d, N4bp2, Ubald2, Prtn3, Adi1, Ndufa1, Cbfb, Mapkapk3, Pink1, AI597479, BC028528, Ramac, Hoxb5os, Rsl24d1, Chd9, Tcp1, Psma2, 4930519L02Rik, H2ac25, Wdr11,
Mtm1, Ostm1, Prpf3, Cabcoco1, Cxcr4, H3c2, Cks1b, Arhgap9, Tmsb10, Armc10, Ndufs6, AU020206, AU022434, Nme2, Rsph3b, Rps6, Mxd4, Fus, Mettl3, Rps27l, Zfp706, Cox7a2l, Rbm3, Ndufa5, Snhg8,
Arid1b, H2-M3, Akr1a1, H4c3, Tuba1b, Atad5, Dtymk, Mrps18c, Il12a, Rpl26, Spn, Ly6c1, Kpna2, Wdr45, Npm1, Smim14, Mrps35, Zfp263, Cdca7l, Rpl39-ps1, Tacc3, Vbp1, Tent5a, Elane, Trim59,
Ube2c, Rpl13a, Cdk16, Slc28a2, Nap1l1, Gmfg, Xist, H2aj, Chlsn, Atp6ap2, Rps11, Laptm4b, Hnrnpa0, Acadvl, Eef1a1, Atp5f1a, Atp5mk, Rpl34, Elob, Rps17, Arglu1, Cd1d2, Vdac1, Best1, 2610005L07Rik,
Rpl14-ps1, Mbnl1, Hadh, Prelid3b, LOC100503055, AI467606, Ogt, Mrps33, Dnaaf4, Dntt, Zfp251, Gfi1, Snhg6, Rpl23, Btla, Etfb, Cmas, Ndufc1, Pf4, Sell, Elovl5, GM19558, Parn, Osbpl8, Dnmt1,
Tubb5, Suco, Pdcd4, Tuba4a, Cirbp, Pkm, Tmx1, Ptpa, Man1a, Emb, Slc22a3, Rpl6, Dnah11, GM20120, Calm2, Slc43a2, Coxfa4, Eef2k, Tspan13, Efhd2, Vat1, LOC630855, Rps28, LOC100504949, Nrros,
Cox6b1, Gm16374, Tuba1a, Rps20, Fkbp1a, Cd27, Rnaseh2b, Emp3, Ankrd28, Slc25a20, Notch2, Naa38, Aldh2, Gabarapl1, Sptssa, Tes3-ps, Cbx3, Cox6c, Rpl35a, Tmed9, Myl6, Ccl9, Hmgn1, Park7, Srsf4,
Etfa, Zfp217, Sdha, Cd47, Gdi2, Hhex, Rps26, Ndufa2, Prr13, Tagap1, Dhx9, Fgfr1op2, Fhip2b, Ei24, Aga, Nbdy, Kcnn4, Uqcrb, GM19586, Ptrh2, Tdg, Rfwd3, Elp2, Gm10709, Rbbp7,
Rpl38, Gm2a, Rpl37a, Ubxn1, Rab21, Tmprss3, Spcs3, Snrpg, Selenow, Akr1c13, Luc7l3, Mydgf, Ewsr1, Chchd4, A030001D16Rik, Prdx1, Hmgb3, Fen1, Sash3, H1f4, Plcl2, Capns1, Rps27a, Sun2, Zfp871,
Akr1c12, Gm8894, Stmn1, Gimap8, Paip2, Khdrbs1, Cpt1a, Glul, Mrpl16, Ywhah, Hint1, Pfn1, Limd2, Rpa3, Klhl24, Tnfsf13, Cox5b, H2-T23, Ube2e1, Vdac2, Smpdl3a, Gm4076, Samm50, Eef1b2, LOC100503721,
Rps3a1, Fxyd5, Kif20a, 2210419D22Rik, Atp5f1c, Higd1c, Rps3, Selenop, Zfp422, Aars1, Rpsa, Rnaset2a, Frg1, Plcg1, Krcc1, Rpl27, Pebp1, Uqcc5, Prpf19, Ibtk, Dek, C79468

Set: Msi2 OE mouse GSE22773 sample 2441
Study: GSE22773
